# CPC009 MCF7 6H-BRD-K51443908-10.0

Organism: Homo sapiens
Source: Enrichr library LINCS L1000 Chem Pert
Set type: genes differentially expressed after treatment with a drug or compound
Resource: https://clue.io/

Up-regulated or higher (38):
- ACTG1 (actin gamma 1)
- ADARB1 (adenosine deaminase RNA specific B1)
- ADH5 (alcohol dehydrogenase 5 (class III), chi polypeptide)
- ALMS1 (ALMS1 centrosome and basal body associated protein)
- AMDHD2 (amidohydrolase domain containing 2)
- APBA1 (amyloid beta precursor protein binding family A member 1)
- ARHGEF3 (Rho guanine nucleotide exchange factor 3)
- ARID4B (AT-rich interaction domain 4B)
- ARID5B (AT-rich interaction domain 5B)
- ASRGL1 (asparaginase and isoaspartyl peptidase 1)
- ATXN2L (ataxin 2 like)
- BMP15 (bone morphogenetic protein 15)
- C1orf54 (chromosome 1 open reading frame 54)
- C2CD5 (C2 calcium dependent domain containing 5)
- CBLL1 (Cbl proto-oncogene like 1)
- CCL25 (C-C motif chemokine ligand 25)
- CFH (complement factor H)
- DPM2 (dolichyl-phosphate mannosyltransferase subunit 2, regulatory)
- DPT (dermatopontin)
- DR1 (down-regulator of transcription 1)
- DTL (denticleless E3 ubiquitin protein ligase adapter)
- EDA (ectodysplasin A)
- FRMPD1 (FERM and PDZ domain containing 1)
- GARRE1 (granule associated Rac and RHOG effector 1)
- IGF1R (insulin like growth factor 1 receptor)
- IL16 (interleukin 16)
- ITGA8 (integrin subunit alpha 8)
- JAG1 (jagged canonical Notch ligand 1)
- NPDC1 (neural proliferation, differentiation and control 1)
- NPHP4 (nephrocystin 4)
- PTK2B (protein tyrosine kinase 2 beta)
- RASGRP2 (RAS guanyl releasing protein 2)
- SLC27A3 (solute carrier family 27 member 3)
- SMNDC1 (survival motor neuron domain containing 1)
- TRIM13 (tripartite motif containing 13)
- ZNF821 (zinc finger protein 821)
- ZNF83 (zinc finger protein 83)
- ZNF862 (zinc finger protein 862)

Down-regulated or lower (30):
- FTSJ1 (FtsJ RNA 2'-O-methyltransferase 1)
- CDC45 (cell division cycle 45)
- TFDP1 (transcription factor Dp-1)
- PPID (peptidylprolyl isomerase D)
- TUBB6 (tubulin beta 6 class V)
- EED (embryonic ectoderm development)
- CCND3 (cyclin D3)
- AKR1A1 (aldo-keto reductase family 1 member A1)
- PPIC (peptidylprolyl isomerase C)
- MELK (maternal embryonic leucine zipper kinase)
- RETREG2 (reticulophagy regulator family member 2)
- ACTL8 (actin like 8)
- CBX8 (chromobox 8)
- PPIE (peptidylprolyl isomerase E)
- CAMK2A (calcium/calmodulin dependent protein kinase II alpha)
- CPS1-IT1 (CPS1 intronic transcript 1)
- BDH2 (3-hydroxybutyrate dehydrogenase 2)
- CCDC33 (coiled-coil domain containing 33)
- ASGR1 (asialoglycoprotein receptor 1)
- MAU2 (MAU2 sister chromatid cohesion factor)
- CLPTM1 (CLPTM1 regulator of GABA type A receptor forward trafficking)
- CREBZF (CREB/ATF bZIP transcription factor)
- ARMH3 (armadillo like helical domain containing 3)
- IQCH (IQ motif containing H)
- CRCT1 (cysteine rich C-terminal 1)
- LMX1B (LIM homeobox transcription factor 1 beta)
- TRMT5 (tRNA methyltransferase 5)
- PTPN13 (protein tyrosine phosphatase non-receptor type 13)
- CCDC40 (coiled-coil domain 40 molecular ruler complex subunit)
- ZFAND5 (zinc finger AN1-type containing 5)
